Organism: Mus musculus
Source: Enrichr library HDSigDB Mouse 2021
Set type: gene signatures collected for Huntington's disease research
Resource: https://www.hdinhd.org/

Genes (41):
- Ahcyl2 (S-adenosylhomocysteine hydrolase-like 2)
- Brk1 (BRICK1, SCAR/WAVE actin-nucleating complex subunit)
- Cavin2 (caveolae associated 2)
- Cers1 (ceramide synthase 1)
- Coil (coilin)
- Dnaja2 (DnaJ heat shock protein family (Hsp40) member A2)
- Eif2b5 (eukaryotic translation initiation factor 2B, subunit 5 epsilon)
- Faf2 (Fas associated factor family member 2)
- Fip1l1 (factor interacting with PAPOLA and CPSF1)
- Fkbp3 (FK506 binding protein 3)
- Foxk1 (forkhead box K1)
- Hacd2 (3-hydroxyacyl-CoA dehydratase 2)
- Leng8 (leukocyte receptor cluster (LRC) member 8)
- Mapk1 (mitogen-activated protein kinase 1)
- Micos10 (mitochondrial contact site and cristae organizing system subunit 10)
- Otub1 (OTU domain, ubiquitin aldehyde binding 1)
- Pgp (phosphoglycolate phosphatase)
- Pip4k2a (phosphatidylinositol-5-phosphate 4-kinase, type II, alpha)
- Pllp (plasma membrane proteolipid)
- Polr1f (RNA polymerase I subunit F)
- Ppp1r14c (protein phosphatase 1, regulatory inhibitor subunit 14C)
- Prkcb (protein kinase C, beta)
- Prpf4b (pre-mRNA processing factor 4B)
- Rab21 (RAB21, member RAS oncogene family)
- Rab3a (RAB3A, member RAS oncogene family)
- Rbx1 (ring-box 1)
- Rnf126 (ring finger protein 126)
- Rogdi (rogdi homolog)
- Rph3a (rabphilin 3A)
- Rtn1 (reticulon 1)
- Slc25a11 (solute carrier family 25 (mitochondrial carrier oxoglutarate carrier), member 11)
- Sltm (SAFB-like, transcription modulator)
- Snu13 (SNU13 homolog, small nuclear ribonucleoprotein (U4/U6.U5))
- Spats2l (spermatogenesis associated, serine-rich 2-like)
- Spcs2 (signal peptidase complex subunit 2 homolog (S. cerevisiae))
- Sugt1 (SGT1, suppressor of G2 allele of SKP1 (S. cerevisiae))
- Tatdn2 (TatD DNase domain containing 2)
- Thumpd1 (THUMP domain containing 1)
- Vapa (vesicle-associated membrane protein, associated protein A)
- Wdr83os (WD repeat domain 83 opposite strand)
- Wiz (widely-interspaced zinc finger motifs)

Set: Insoluble Proteins Decreased In Brain Of 12 Wk R6/2 Mice Vs WT PMID29166617
Study: PMID:29166617
